Set: BRD-K12867552_-666_A375_6.0_h_10.0_um
Species: Homo sapiens
Database: Harmonizome dataset LINCS L1000 CMAP Signatures of Differentially Expressed Genes for Small Molecules
Set type: small molecule perturbation
Association: gene-small molecule associations by differential expression of gene following small molecule perturbation
Measurement: gene expression by L1000 assay

Increased expression (86):
CYB5R1, DSTN, MAOB, VNN1, MAP1LC3B, WIPI1, TSPAN13, TYROBP, ALOX5AP, RGS2, HSPA1A, SGK1, CETN2, MSMO1, DCN, PLA2G15, MAP7, MGST3, TFRC, HEBP1, BBOX1, CHI3L1, GNAI2, DHCR7, CRISPLD2,
HMGCS1, RGS10, ALDOB, RGS13, MTUS1, ISG15, IDI1, SERPINE1, FDFT1, NAGK, SLC1A1, RARRES1, DHRS2, ST6GALNAC5, ALDOC, EIF5A, RAD9A, IFI6, CITED2, DAPK1, C3AR1, SERPINB9, CLIC4, NSDHL, EAF2,
LRCH4, CD55, EZR, MAN1A1, C1QB, DNAJB1, PBXIP1, HECA, GLRX, ZNF586, YPEL5, CAMK2G, IER5, ITM2C, ITM2A, STX7, TUBA1A, DNAJC12, HSPH1, CDKN1A, HSPA6, SRGN, CLDN10, 1060P11.3, HSPA2,
S100A8, GADD45B, ASNS, GALNT3, HPGD, SPON1, FYB1, CYFIP2, ALOX5, CPA3, SRD5A1

Decreased expression (53):
ABL1, ADORA2B, AKAP8, ALDH1A3, BEX1, CADM1, CCDC86, CCND1, CTBP1, DUSP4, F3, FOSL1, FSTL1, GAD1, GSAP, HMGA2, HOXA10, IGFBP7, JADE2, KEAP1, KLK10, KPNB1, KRT5, LAMB1, LPL,
MAFF, MDK, MECOM, MICALL1, MOK, NETO2, NID1, NRIP1, NRN1, NSMAF, OBSL1, PHLDA1, PTPN12, PTPRN2, PUF60, RCN1, S100A2, SFRP1, SPATA20, SPRY2, SUV39H1, TCERG1, TGFBI, TLCD3A, TWIST1,
VEGFA, ZBTB38, ZIC1
